Organism: Homo sapiens
Source: Harmonizome dataset Tahoe Therapeutics Tahoe 100M Perturbation Atlas
Set type: drug perturbation
Association: gene-drug perturbation associations by differential expression of gene following drug perturbation
Measurement: gene expression by RNA-seq

Increased expression (100):
PDE4D PKM AHNAK RPL3 H1-4 EGFR TOP2A SLC38A2 RHOA MACROD2 MKI67 MYO5C VCL SOX6 TJP1 EEF2 PDGFC LOC112694756 EEF1A1 EZR ZNF608 RRM2 CENPF PRELID2 SMC4
ADAM10 NFAT5 TPX2 MYH9 NAV2 ANXA1 HSP90AB1 GSE1 SPTAN1 NPAS2 SEPTIN9 HSPA8 HNRNPA3 MICAL2 SYNE2 ASPM HNRNPA2B1 DIAPH3 SPATS2L SPTBN1 FER1L6 RFC3 PPP1R15A CAMTA1 DSCAM
TACC2 HSP90AA1 CORO1C CREBBP ANLN GLI2 RAB27B WAC ANKRD36 TPT1 APLP2 CDK5RAP2 PRKDC HJURP TM4SF1 HEG1 TUBB4B FLNB CENPE NCAPG2 FLNA INTS6 CSNK1A1 H1-5 RPS12
DYRK1A DYNC1H1 MED13L NAP1L1 GLI3 IQGAP1 PRPF38B ECT2 TGFBR3 EBNA1BP2 PCM1 ITGA6 GALNT5 RPS18 LMCD1 PPIA ZEB1 TPM3 ATAD2 CKAP5 HUWE1 HNRNPA1 ANKRD36B AHCYL2 NSD2

Decreased expression (100):
SCD, ENOX1, HSPA5, RBMS3, B3GALT1, INPP4B, S100A6, GAPDH, TXNRD1, MINDY2, NBEA, RPL35A, PTMA, HSP90B1, GOLGA4, CACNB4, ANK2, RTN4, MTHFD1L, CPED1, GPHN, DLG1, RHBDD1, TMEM41B, ZBTB20,
GARS1, EXOC6B, TTC3, RPL12, B2M, RPLP1, RPL13A, JMJD1C, RPS6, RPS19, RPS23, NEBL, PABPC1, EIF1, TMSB10, TNFRSF11B, PNISR, STAT1, OSMR, DPYD, HSPA9, COG5, HMGA1, RPL32, PHF14,
DOCK3, SSBP2, RPL9, ZFAND3, GCLM, WDR43, RPL11, ASNS, SMYD3, TDRD3, DIAPH2, DENND1A, RPL19, ATF4, PRRC2C, ZNF292, S100A9, PTPRG, PARD3, VDAC1, ENO2, TNFRSF10B, LDHA, NDUFAF2, CD55,
PRKRIP1, SLC7A11, EIF3E, HSPD1, CMSS1, IFITM1, RPS16, ELOVL5, TMEM263, RPLP0, RPS13, EIF4G3, AHI1, PLCE1, THOC2, IARS1, KHDRBS1, IFITM3, NCOR1, ETNK1, SERPINB1, EIF2S2, ALDOC, METTL15, PTBP2

Gene list: Lidocaine (hydrochloride)_SNU-1
Lidocaine (hydrochloride) perturbation in SNU-1 cell line (Tahoe Therapeutics)
